Gene set: CPC001 HA1E 6H-ro 08-2750-10.0
Species: Homo sapiens
Database: Enrichr library LINCS L1000 Chem Pert
Set type: genes differentially expressed after treatment with a drug or compound
Resource: https://clue.io/

Up-regulated or higher (52):
- HLA-DRA (major histocompatibility complex, class II, DR alpha)
- UTP14A (UTP14A small subunit processome component)
- FAM149B1 (family with sequence similarity 149 member B1)
- BCL6 (BCL6 transcription repressor)
- CPNE3 (copine 3)
- BCAT1 (branched chain amino acid transaminase 1)
- BTF3P11 (basic transcription factor 3 pseudogene 11)
- APMAP (adipocyte plasma membrane associated protein)
- NRG1 (neuregulin 1)
- CMPK1 (cytidine/uridine monophosphate kinase 1)
- PAGR1 (PAXIP1 associated glutamate rich protein 1)
- JPT2 (Jupiter microtubule associated homolog 2)
- KAT7 (lysine acetyltransferase 7)
- MACF1 (microtubule actin crosslinking factor 1)
- BCLAF1 (BCL2 associated transcription factor 1)
- ANK2 (ankyrin 2)
- MTCL1 (microtubule crosslinking factor 1)
- TMEM132A (transmembrane protein 132A)
- KNL1 (kinetochore scaffold 1)
- KAZN (kazrin, periplakin interacting protein)
- ACSBG1 (acyl-CoA synthetase bubblegum family member 1)
- BCR (BCR activator of RhoGEF and GTPase)
- CCKBR (cholecystokinin B receptor)
- ZPBP (zona pellucida binding protein)
- ZNF84 (zinc finger protein 84)
- REX1BD (required for excision 1-B domain containing)
- CEP135 (centrosomal protein 135)
- IRF5 (interferon regulatory factor 5)
- ATP2B3 (ATPase plasma membrane Ca2+ transporting 3)
- CHMP1B (charged multivesicular body protein 1B)
- CREB3L1 (cAMP responsive element binding protein 3 like 1)
- BZW1 (basic leucine zipper and W2 domains 1)
- ANGPT2 (angiopoietin 2)
- AKAP13 (A-kinase anchoring protein 13)
- CHRNA5 (cholinergic receptor nicotinic alpha 5 subunit)
- ADGRE5 (adhesion G protein-coupled receptor E5)
- KLC2 (kinesin light chain 2)
- HUS1 (HUS1 checkpoint clamp component)
- LRRC15 (leucine rich repeat containing 15)
- POLR1HASP (POLR1H antisense, pseudogene)
- BAHCC1 (BAH domain and coiled-coil containing 1)
- ADRA1A (adrenoceptor alpha 1A)
- ZNF839 (zinc finger protein 839)
- CACNB2 (calcium voltage-gated channel auxiliary subunit beta 2)
- KHDRBS3 (KH RNA binding domain containing, signal transduction associated 3)
- CDC14B (cell division cycle 14B)
- IL16 (interleukin 16)
- ATP2B1 (ATPase plasma membrane Ca2+ transporting 1)
- EAF2 (ELL associated factor 2)
- ENPP1 (ectonucleotide pyrophosphatase/phosphodiesterase 1)
- ITGA10 (integrin subunit alpha 10)
- PRY (PTPN13 like Y-linked)

Down-regulated or lower (43):
PPBP, ADH5, EPHB1, EP300, TAF6, NUS1P3, TLCD3A, YWHAH-AS1, ID4, CLCN3, GFUS, ANKRD12, TP53BP1, PSMB10, CTSL, BEX4, ATP5MJ, EHD1, DNAH17, RECK, RNPS1, PHGDH, CREBBP, KIAA0509, KDM3A,
ATXN7L1, FDFT1, PPIL2, BNC2, ARL3, CETN3, ITIH4, ASIC2, CLDN18, GJD2, CYBB, CACNA1I, MAPKAPK2, DST, MAN2B1, IFT122, BBS9, DCAF6
